Neurogenic Gene-Expression Prostate Basal GSE67070 1
Homo sapiens, Enrichr library RNAseq Automatic GEO Signatures Human

Study: GSE67070
Set type: genes differentially expressed between conditions of a GEO RNA-seq study

Up-regulated or higher (250):
ACKR3 ADAM23 ADAMTS8 ADAT2 ADCY3 ADK AEBP1 AJUBA AMOTL1 ANAPC1 ANKRD13B ANXA8 ANXA8L1 APOC1 AREG ARK2C ARL4C ATAD3B B4GALNT4 BMP7 BNC1 CAD CALD1 CALML3 CAMKK1
CARD10 CAV1 CAV2 CAVIN2 CCDC8 CCND2 CDCA7 CDCA7L CDH13 CH17-296N19.1 CHCHD6 CLDN1 CLIP2 CLMB CLUH CLVS2 CNTNAP3 CNTNAP3B COL17A1 COL23A1 COL4A1 COL4A2 COL4A5 COL4A6 COL5A3
COL7A1 COL8A2 COLGALT1 CORO1C CSPG4 CSTA DEPDC7 DKK1 DKK3 DLK2 DLL1 DMKN DRAP1 DSE DST DUSP7 DUSP9 EFNB1 EREG ERG EVA1A EXT1 F12 FAM110C FBL
FBXO17 FHL1 FJX1 FLNA FMNL2 FSCN1 FST FYN GALNT14 GAREM2 GJA1 GLIPR1 GLS2 GNAI1 GPC1 GPC3 GSDME GSTP1 GTF2F2 HAS2 HCAR2 HCAR3 HEG1 HMGA2 HOMER3
HRAS HSPA4L IFNE IFNWP19 IGFBP2 IGFBP4 IGFBP6 IGFBP7 IL33 IL36G IMPDH1 INHBA INKA1 IRF6 ITGA1 ITGA3 ITGA6 ITGB4 JAG2 JAM3 KCNG1 KCNJ15 KCNJ2 KCNJ5 KCNMA1
KCNQ5 KCTD8 KIF13A KIRREL1 KISS1 KLC3 KLRG2 KREMEN2 KRT14 KRT17 KRT5 LAD1 LAMB1 LAYN LDHB LPCAT2 LRFN4 LTBP2 LTBP4 MAPKAPK3 MARVELD1 MAT1A MDN1 MEST METTL8
MICAL2 MICALL1 MMP3 MMP9 MRC2 MRPS6 MSRB3 MTAP MTHFD1L MYBBP1A MYL9 MYO19 NAP1L1 NCLN NCS1 NDE1 NGFR NIPAL4 NOTCH4 NRG1 NSMF NT5M NTF3 P2RY2 PAK6
PAMR1 PARD6G PCDH7 PDPN PDZD2 PFKM PHLDB2 PHYHIP PKP1 PLXNA1 POLR1A POSTN PPM1F PRKAB2 PROCR PSAT1 PTPRO PTPRQ PTTG1 RAB38 RASGRF2 RETREG1 RFLNB RIN1 ROBO2
RPSAP52 S100A2 SCARF2 SCHIP1 SERPINB5 SERPINF1 SFN SH2D5 SLC16A1 SLC16A2 SLC1A3 SLC1A5 SLC39A14 SLC7A3 SLC7A5 SMYD2 SNCA SOWAHC SPARC SSH1 SYNE1 TAGLN TCOF1 TGFB1I1 TGFBR2
THBD THBS2 THSD7B TIAM1 TLCD3A TMEM158 TMEM204 TMEM237 TMEM40 TNC TNS4 TP63 TPM2 TRAP1 TRIM7 TRMT1 TUB TUBB6 TWIST2 UPP1 USP31 VSNL1 WNT7A ZNF219 ZNF488

Down-regulated or lower (250):
MYEF2, RP11-26J3.4, RIMS2, C1orf115, EEF1A2, CYP39A1, CACNA1H, ENTPD5, RPL7P16, PRLR, COLEC12, ASAP3, HID1, BACE2, ELAPOR1, PLS1, NAALADL2, CDK19, UNC5D, LA16C-3G11.7, CPLX3, PLIN1, ACE, CD38, C2orf72,
TFF1, CLGN, LYN, SAMD9L, CDYL2, DNAH5, TXNDC16, RPS27L, AR, DRC10, NEU1, CPNE4, KRT20, ERC2, HGD, TENM1, TPD52, CCDC89, SPDEF, SLC6A14, ALDH6A1, SYT7, LMAN1L, PTN, APOL6,
SLC38A11, VSTM2L, GCNT2, GMPR, CPB1, FNIP2, BRINP3, TBXAS1, TM4SF1, TC2N, SLFN5, KIF1A, ARHGAP6, TTC39A, TRAFD1, SPATA13, PGM2L1, TMC5, PLA2G7, PEBP4, TOX3, RP2, TMEFF2, PGM2, CPM,
SIDT1, LDLRAD4, ABHD3, MANSC1, ASAH1, PLEKHG7, TACC1, BAIAP2L1, SELENBP1, TMEM254, BMF, DLL4, SLC22A3, INO80B-WBP1, SYTL5, SLC2A12, KLK2, TESC, SHROOM1, SLC2A10, PTP4A3, WNK4, C11orf96, CTB-16J4.1, AMOT,
MGAT4A, IL17RC, CREBL2, ZNF217, GFPT2, CAB39L, CX3CL1, DPP4, DOCK11, PPP3CA, SLC25A16, TMSB15A, LITAF, ASS1, TMEM98, CACFD1, PPP1R9A, UNC13B, ADGRV1, PLA2G2F, KLK1, TSPAN6, UTRN, TSPAN8, SMAD9,
PPM1B, STEAP4, GALNT7, LPIN2, LSAMP, MARCHF3, LHFPL2, SMPD3, IGHG4, KIF5C, TRIM22, MSMB, SOWAHA, HNF4G, RAMP1, IRF7, RAB3B, HMGN2P46, VSIG2, ENPP4, MCF2L, SLC9A9, TMPRSS3, SCGB2A1, PRSS3,
PTPRN2, FMO5, CD177, SHTN1, MYB, CEMIP, PRSS22, ZBTB20, KLK3, RAB27B, POTEE, TRGC1, SLC45A3, PEX11A, POTEI, KLHDC7A, GDPD5, UNC5C, DTNA, SLC4A4, CREB3L4, ARHGAP26, SLC44A4, ZG16B, ENPP5,
FRMD3, NPY, ACBD5, SDC3, KCNN2, DNASE2B, POTEJ, TSPAN12, SEZ6L2, TTLL7, LNX1, C9orf152, RASEF, EPHA10, MSI2, MAGI1, PXDN, RNF213, ACVR1, SHROOM3, CCPG1, LRRC31, TP53INP2, SYTL2, CPE,
CHRM1, TBC1D1, AL513122.2, ACP3, MS4A7, HMGCS2, CHL1, CCK, SOCS6, ARHGEF38, CWH43, CCDC136, TLCD4, LIFR, ALDH1A3, AC018638.1, TSPAN1, LRRC26, KCNQ1, TRIQK, ANKRD1, USP54, HS6ST3, ACADSB, B3GNT7,
SHISA6, ADAMTSL1, ST6GALNAC1, TSPAN15, CTNND2, MUC3A, MGST1, SDCBP, RNF103, SPOCK2, RHOU, NEO1, GALNT4, GOLM2, DPYS, SRD5A3, RIMS1, RBM47, SLC35F3, ITM2C, ARHGEF37, HTR1D, SSBP3, MUC2, KALRN
